Set: Spautin-1
Species: Homo sapiens
Database: Enrichr library Proteomics Drug Atlas 2023
Set type: proteins whose abundance changes after treatment with a compound
Resource: https://www.nature.com/articles/s41587-022-01539-0

Up-regulated or higher (146):
HOXB9, MUS81, TUBE1, RNASET2, INPP4B, ARSG, HDDC3, SESN2, ABCC3, TNS4, ZNF57, KLF13, TFAP4, SRD5A3, PET100, SEMA3A, GLI4, GHITM, TOM1L2, NEBL, PDE2A, FGFBP1, FZD7, SLC7A1, OBSL1,
E2F7, NIBAN1, COQ9, RNF170, AURKAIP1, IMPA2, KAT6A, BDP1, SINHCAF, PSAT1, SKIL, ZNF697, IGSF8, PSPH, DEPTOR, SLC1A4, ZBED2, GTF3C6, THSD4, BID, MICAL2, SERINC5, HOXB8, NPTXR, SUSD2,
ACY1, TLE1, PCK2, ICAM5, PABPN1, ZNF397, MED31, CEMIP, UROS, PALB2, ADGRG1, HES1, VSNL1, R3HDM4, TMEM231, ULBP1, HPCAL4, FAM107B, POFUT3, KNOP1, ITGB5, MUTYH, COL13A1, ASIC1, PYGB,
COQ8A, SELENOH, NAV2, PHGDH, NHSL1, F3, ARHGEF2, NR4A2, OTX1, ALPK1, ZNF146, TTC12, VWA1, MAP1B, TAGLN, MARCKS, NOS1AP, ZNF121, TYSND1, ONECUT3, GPT2, PLIN2, NKAPD1, CNTNAP3, ZDHHC6,
ZNF770, ENTPD6, ESCO2, ZNF664, AK2, ZNF721, LYRM1, CD55, RECQL5, TFDP2, WWC3, UPP1, TPM2, SLC38A1, DNASE2, ALAS1, IRS2, MYBPC1, TUT1, LRRFIP1, MMACHC, RPE, PCYOX1L, TCOF1, ATF3,
FHIT, ZNF76, DNAJB9, UBE2E2, SLC6A9, ANP32A, FZD2, ADPRHL1, GLRX2, ZIC2, ETV6, FRAS1, SIL1, ZNF33A, KCNN4, KLF4, SIPA1L2, TTC19, TGIF1, CTH, PDCD4

Down-regulated or lower (147):
- AGAP2 (ArfGAP with GTPase domain, ankyrin repeat and PH domain 2)
- AIF1L (allograft inflammatory factor 1 like)
- ALG13 (ALG13 UDP-N-acetylglucosaminyltransferase subunit)
- ANAPC11 (anaphase promoting complex subunit 11)
- ANKEF1 (ankyrin repeat and EF-hand domain containing 1)
- ANKRD10 (ankyrin repeat domain 10)
- AP1S2 (adaptor related protein complex 1 subunit sigma 2)
- APBB1 (amyloid beta precursor protein binding family B member 1)
- APOL2 (apolipoprotein L2)
- AZGP1 (alpha-2-glycoprotein 1, zinc-binding)
- B3GNT3 (UDP-GlcNAc:betaGal beta-1,3-N-acetylglucosaminyltransferase 3)
- CALB2 (calbindin 2)
- CCND3 (cyclin D3)
- CDC42BPG (CDC42 binding protein kinase gamma)
- CENPE (centromere protein E)
- CEP44 (centrosomal protein 44)
- CGN (cingulin)
- CHKA (choline kinase alpha)
- CIB1 (calcium and integrin binding 1)
- CLSTN3 (calsyntenin 3)
- CLU (clusterin)
- CPA4 (carboxypeptidase A4)
- CRTC1 (CREB regulated transcription coactivator 1)
- CST6 (cystatin E/M)
- CTNNAL1 (catenin alpha like 1)
- DAB2 (DAB adaptor protein 2)
- DEAF1 (DEAF1 transcription factor)
- DEDD (death effector domain containing)
- DHRS2 (dehydrogenase/reductase 2)
- DLD (dihydrolipoamide dehydrogenase)
- DNAJA1 (DnaJ heat shock protein family (Hsp40) member A1)
- DNAJB5 (DnaJ heat shock protein family (Hsp40) member B5)
- DNM1 (dynamin 1)
- DPYD (dihydropyrimidine dehydrogenase)
- DUSP14 (dual specificity phosphatase 14)
- ENO1 (enolase 1)
- ESAM (endothelial cell adhesion molecule)
- FAM117A (family with sequence similarity 117 member A)
- FAM171A2 (family with sequence similarity 171 member A2)
- FBXW2 (F-box and WD repeat domain containing 2)
- FBXW5 (F-box and WD repeat domain containing 5)
- FRRS1 (ferric chelate reductase 1)
- FSTL3 (follistatin like 3)
- GAS2L3 (growth arrest specific 2 like 3)
- GAS6 (growth arrest specific 6)
- GEM (GTP binding protein overexpressed in skeletal muscle)
- GEMIN6 (gem nuclear organelle associated protein 6)
- GJB3 (gap junction protein beta 3)
- GKAP1 (G kinase anchoring protein 1)
- GM2A (ganglioside GM2 activator)
- HAS3 (hyaluronan synthase 3)
- HDAC8 (histone deacetylase 8)
- HSH2D (hematopoietic SH2 domain containing)
- HSPB1 (heat shock protein family B (small) member 1)
- IGFBP6 (insulin like growth factor binding protein 6)
- IL10RB (interleukin 10 receptor subunit beta)
- IRF9 (interferon regulatory factor 9)
- ITPKB (inositol-trisphosphate 3-kinase B)
- JCAD (junctional cadherin 5 associated)
- JUN (Jun proto-oncogene, AP-1 transcription factor subunit)
- KBTBD8 (kelch repeat and BTB domain containing 8)
- KCTD17 (potassium channel tetramerization domain containing 17)
- KLHL18 (kelch like family member 18)
- KLHL21 (kelch like family member 21)
- KLK6 (kallikrein related peptidase 6)
- KPNA2 (karyopherin subunit alpha 2)
- LDLR (low density lipoprotein receptor)
- LGALSL (galectin like)
- LZTS1 (leucine zipper tumor suppressor 1)
- MADD (MAP kinase activating death domain)
- MCEE (methylmalonyl-CoA epimerase)
- METTL17 (methyltransferase like 17)
- MFGE8 (milk fat globule EGF and factor V/VIII domain containing)
- MIEF2 (mitochondrial elongation factor 2)
- MT2A (metallothionein 2A)
- MYH15 (myosin heavy chain 15)
- NAB2 (NGFI-A binding protein 2)
- NCAM1 (neural cell adhesion molecule 1)
- NCOA6 (nuclear receptor coactivator 6)
- NDFIP2 (Nedd4 family interacting protein 2)
- NEU1 (neuraminidase 1)
- NHSL3 (NHS like 3)
- NOTCH3 (notch receptor 3)
- NR2F2 (nuclear receptor subfamily 2 group F member 2)
- OSGIN1 (oxidative stress induced growth inhibitor 1)
- PANK3 (pantothenate kinase 3)
- PARK7 (Parkinsonism associated deglycase)
- PEX7 (peroxisomal biogenesis factor 7)
- PHF1 (PHD finger protein 1)
- PJA1 (praja ring finger ubiquitin ligase 1)
- PLA2G12A (phospholipase A2 group XIIA)
- PLIN3 (perilipin 3)
- POLR1D (RNA polymerase I and III subunit D)
- PPP1R14C (protein phosphatase 1 regulatory inhibitor subunit 14C)
- PPTC7 (protein phosphatase targeting COQ7)
- PRAME (PRAME nuclear receptor transcriptional regulator)
- PRKCH (protein kinase C eta)
- PROS1 (protein S)
- PRRG1 (proline rich and Gla domain 1)
- PTOV1 (PTOV1 extended AT-hook containing adaptor protein)
- PTRHD1 (peptidyl-tRNA hydrolase domain containing 1)
- RAB26 (RAB26, member RAS oncogene family)
- RARG (retinoic acid receptor gamma)
- RASSF1 (Ras association domain family member 1)
- RGN (regucalcin)
- RGPD8 (RANBP2 like and GRIP domain containing 8)
- RNF135 (ring finger protein 135)
- RRM2 (ribonucleotide reductase regulatory subunit M2)
- SEMA7A (semaphorin 7A (JohnMiltonHagen blood group))
- SEZ6L2 (seizure related 6 homolog like 2)
- SGK3 (serum/glucocorticoid regulated kinase family member 3)
- SH3YL1 (SH3 and SYLF domain containing 1)
- SLC25A44 (solute carrier family 25 member 44)
- SLC6A17 (solute carrier family 6 member 17)
- SLC6A6 (solute carrier family 6 member 6)
- SPC24 (SPC24 component of NDC80 kinetochore complex)
- SRXN1 (sulfiredoxin 1)
- SUMO2 (small ubiquitin like modifier 2)
- SYTL3 (synaptotagmin like 3)
- TAF1D (TATA-box binding protein associated factor, RNA polymerase I subunit D)
- TEC (tec protein tyrosine kinase)
- TGFB1 (transforming growth factor beta 1)
- TK1 (thymidine kinase 1)
- TMEM115 (transmembrane protein 115)
- TMEM184A (transmembrane protein 184A)
- TMEM94 (transmembrane protein 94)
- TNFSF9 (TNF superfamily member 9)
- TP73 (tumor protein p73)
- TRIML2 (tripartite motif family like 2)
- TTLL4 (tubulin tyrosine ligase like 4)
- TTYH2 (tweety family member 2)
- UBE2W (ubiquitin conjugating enzyme E2 W)
- UBXN2A (UBX domain protein 2A)
- UBXN2B (UBX domain protein 2B)
- UHMK1 (U2AF homology motif kinase 1)
- UNC13C (unc-13 homolog C)
- UNC13D (unc-13 homolog D)
- USP33 (ubiquitin specific peptidase 33)
- VSIR (V-set immunoregulatory receptor)
- WSB2 (WD repeat and SOCS box containing 2)
- ZCCHC10 (zinc finger CCHC-type containing 10)
- ZFPM1 (zinc finger protein, FOG family member 1)
- ZHX3 (zinc fingers and homeoboxes 3)
- ZNF275 (zinc finger protein 275)
- ZNF428 (zinc finger protein 428)
- ZNF483 (zinc finger protein 483)
- ZRANB1 (zinc finger RANBP2-type containing 1)
